Organism: Rattus norvegicus
Source: Enrichr library DrugMatrix
Set type: genes differentially expressed in rat or human cells and tissues after a compound
Resource: https://ntp.niehs.nih.gov/drugmatrix/

Up-regulated or higher (293):
Stau1, Fgb, Sc5d, Slc31a1, Clns1a, Lamtor3, Vdac2, Ndufaf7, Rps5, Yars1, Sec11a, Pgrmc2, Abcd3, Minpp1, Cxcl10, Arih1, Arfgap3, Itih4, Srp72, Rnps1, Canx, Pmpca, Auh, P4hb, Arl8b,
P4ha1, Xpo1, Rack1, Habp4, Ssna1, Acsl4, Rpl32, Arf4, Reep6, Arrdc2, Cox7a2l, Msrb1, Ppif, Popdc2, Gnai3, Sert1, Micos10, Mtor, Suclg1, Ndel1, Zfyve21, Fam120a, Kansl2, Nsun2, Pdcd6ip,
Rmnd5a, Cnot10, Plk2, Psmg1, Rab5a, Ubr7, Rraga, Pop5, Rpl23, Atg101, Ppp1r3c, Adh1c, Slc25a30, Ldha, Rmdn3, Mapk1, Smap2, Cdkn2c, Spag9, Cisd1, Junb, Rpsa, A2m, Acsl3, Atf3,
Mtarc2, Tpp2, Mphosph8, Hspa5, Bckdhb, Pitpnb, Dazap1, Cd63, Tat, LOC120102456, Fam98a, Stk10, Prps1, Cycs, Rfc1, Pdia4, Cdk11bl1, Alad, Acta2, Atp5mc2, Ap1ar, Nomo1, Bri3, Hspa8, Mknk1,
Lman1, Tgoln2, Ufsp2, Herpud1, Tmed4, Zfp598, Manf, Ntmt1, Hspa13, Abcf1, Acsl1, Tmem14c, Ppa1, Tmed2, Serpina3c, Map2k5, Hadhb, Trappc13, Snx2, Cxcl1, Bach1, Clpx, Plrg1, Msmo1, Gdf15,
Clu, Akr1c14, Btg2, Actr6, Pdk4, Hdip1, Glod5, Etf1, Rhog, Bag1, Rps10, Ube2b, Rpl29, Abhd2, Copa, Dgat2, Gadd45a, Bzw1, Serpina3m, Cuta, Ube2g2, Eci3, Manba, Sdcbp, Clcc1,
Nr0b2, Acox1, Tmem41a, Rhot1, Rps15, Zfp36, Hspe1, Rita1, Polr2g, Pdrg1, Tent4b, Ppp6c, Rps8, Lmcd1, Mrps35, Rps7-ps20, Ero1a, Usp33, Kdelr2, P4ha2, Hbs1l, Eif3h, Pts, Clta, C5h1orf50,
Slc2a1, Chmp5, Uso1, Bpnt1, Oser1, Rnf181, Atp6ap2, Bkgd, Rps17, Ola1, Birc2, Zfp330, Nup93, Ahcy, Pttg1ip, C1qbp, Ciapin1, Serp1, Nedd4l, Ddx50, Htra1, Kansl1l, Cacybp, Tollip, Mrpl28,
H1f0, Txndc12, Lrpprc, Mat2b, Slc25a33, Atp6v0b, Srxn1, Cyp51, Pxmp4, Urod, Tmed9, Ppm1b, Gstt3, Plat, Mrpl41, Smad5, Rab11a, Ndufb10, Med25, Smpd1, Hmga2, Sar1b, Tmem97, Nfyb, Sec11c,
Rab24, Lamp2, Ube2f, Cpeb4, Trappc4, Alb, Sec22b, Zdhhc16, Kars1, Eri1, Fbp1, Nlgn2, Tmed7, LOC100912041, Zfand6, Sdhd, Sod2, Pnpla2, Isca1, Eif2s1, Casp4, Tmem230, Slc25a10, Atp6v1a, Serping1,
Apoa1, Emc3, Ifrd1, Rps3a, Usp38, Mvd, Cfap20, Sub1, Cdc50a, Ccdc28a, Ube3c, Med4, Cyb5a, Cox5a, Stat3, Orm1, Smim14, C18h18orf32, Npm1, Zeb1, Dnajc3, Txnip, Copb2, Rsad2, Peli1,
Araf, Naxd, Gclc, Atg12, Dstn, Rpl10a, Cib1, Ppp3r1, Grpel1, Lig1, Serpina3n, Nptn, Il1rap, Comt, Uqcrh, Rheb, Ehd1, Mdh2

Down-regulated or lower (307):
Nubp1, Wdr13, Rbbp7, Hrg, Fbl, Ldhal1, Dnpep, Mrps16, Hnrnpm, Shfl, Nme2, Cp, Ctbp1, Rnf128, Pdia3, Gstp1, Snw1, Cyp2c22, Tram1, C13h1orf115, Gpx2, Egln1, Ppp2ca, Bsg, Serpina10,
Cdc42, Npepl1, Cxxc5, Ei24, Ugdh, Psma4, Prr13, UGT1A6, Nek6, Cd14, Abcb11, Tmem147, Rps11, Slc16a3, Mal2, Eef2, Acp2, Atp5mc3, Gpnmb, Sptbn1, Stmn1, Hmox1, Nfe2l2, Rab11b, Pdlim1,
Psme2, Coa5, Pole4, Rexo2, Actl6a, Ube2z, Tpm4, Mpnd, Ubl4a, Rbp1, Eif4a1, G0s2, Irak1, Cfl1, Psmd6, Wfdc2, Itpa, Ninj1, Ctdsp1, Stap2, Slc4a4, Cpb2, Dars1, Fads3, Uxt,
Dph3, Nqo1, Psmc4, Wsb2, Dram2, Skap2, Cacul1, LOC685548, Psmc1, Hcfc1r1, Swi5, Atosb, Slc3a2, Son, RGD1563521, Psmb10, Ca3, Tuba1b, Rab29, Ndufb5, Furin, Phlda3, Psme1, Mpp1, Sh3bgr,
Cyp1a2, Pgap6, Pcbp1, Pacc1, Sft2d2, Ndufb8, Vps25, Cav1, Nipsnap3a, Rps20, Lypla2, Pgam1, Ccz1, Cnppd1, Tcp1, Trex1, S100a16, Ugp2, Samm50, Txndc15, Pop7, Psmc2, Sumo3, Rhoc, Tm4sf4,
Selenop, Tmem176a, Flna, Ywhah, Pkdcc, Cdipt, Pnrc1, C9, Klf6, Myh9, Tubb4b, Tnfaip1, Tubb5, Cebpd, LOC100910973, Fth1, Akt1, Hspb8, Psmb3, Dync1i2, Gypc, Ang, Sult1a1, Churc1, Cryab,
Dync1li2, Txn1, Selenow, Zfp36l1, S100a10, Dsp, Arl6ip5, Gsta2, Tgm2, Wbp2, Trir, Plpp2, St3gal6, Hp, Rbis, Mrps7, Tes, Lurap1l, Mrpl17, Tceal8, Hmgn1, Tmem254, Ube2l6, Nedd4, Snrpb,
Adora3, Tagln, Rnase4, Mtmr11, Tln1, Wdr1, Palm2akap2, Pdcl3, Lamtor1, Cdv3l1, Ppp4r1, Vdac3, Mrps30, Plin3, Ptgr1, Rarres2, Tnfrsf12a, Urah, Ephx1, Cdh17, Vps9d1, Cideb, Cstb, Tmem205, Ebpl,
Lgals3, Slc22a18, Sox4, Dnlz, Osgin1, Hspbp1, Gnb1, Comtd1, Fbxo6, Fat1, Rnh1, Dnttip2, Pon2, Apoc1, Cyp2c6, Dnase2b, Cdh1, Serpinb9, Bnip3l, Mgmt, Mgat1, Akr7a3, Mgst1, Myadm, Emc10,
Arl2bp, Camk1, LOC120101643, Mrfap1, Bola1, Kmt5a, Hnrnpk, Srd5a3, Trak2, Tbca, Cyp26b1, Plpp5, Mrps12, Kcna2, Usp5, Hsd3b7, Degs1, Enc1, Mbd3, Rps6, Mrpl11, Acadl, Immt, Dusp3, Sephs1,
Zfp219, Apoa5, Larp7, Ddx6, Ak3, Sorbs2, Dio3, Cops9, Plbd2, Pawr, Ccdc86, Pgls, Gstm1, Gsta3, Puf60, Slc40a1, Cd1d1, Dis3l, Rnls, Hprt1, Tagln2, Apoe, Cavin3, Ube2r2, Il10rb, Kat2b,
Sfpq, Shmt2, Ammecr1l, Ilk, Pah, Ubxn6, Selenbp1, Ccl2, Selenof, F5, Gbe1, Lsr, Nr1h3, Gadd45gip1, Trim28, Sf3b2, Cbfb, Sertad1, Akr1a1, Tsen34, Cxcl16, Eif5, Cr1l, Tgif1, Tjp2,
Ubl3, Psmb9, Jtb, Lage3, Adi1, Adtrp

Gene set: Valeric Acid-23000 uM in DMSO-Rat-Primary rat hepatocytes-0.67d
